Set: Raltitrexed_NCI-H1573
Species: Homo sapiens
Database: Harmonizome dataset Tahoe Therapeutics Tahoe 100M Perturbation Atlas
Description: Raltitrexed perturbation in NCI-H1573 cell line (Tahoe Therapeutics)
Set type: drug perturbation
Association: gene-drug perturbation associations by differential expression of gene following drug perturbation
Measurement: gene expression by RNA-seq

Increased expression (100):
EGFR, GAPDH, GPRC5A, SMAD3, LOC112694756, FAM13A, SRRM2, CEMIP, GRAMD1B, HSPA8, EGR1, GRB10, KRT18, SAMD4A, PITPNC1, EIF1, SLC9D1, P4HB, GNPDA1, SLTM, NFKBIA, STC1, PGK1, KCNMA1, PLEC,
RNF213, MT2A, TPM3, CEACAM5, FOS, AKAP12, IMMP2L, FNDC3B, ACTG1, SEMA4B, MCL1, TNFAIP8, TPT1, EPAS1, HLA-B, TANC2, SLCO4A1, BZW1, JUN, HIVEP2, P4HA1, PPP1R15A, FHIP1A, EMP1, SHB,
EYA2, DHFR, CABLES1, THSD4, ARRDC3, SMYD3, RAD51B, SHANK2, YWHAZ, FOSB, MLF1, EGLN3, CES1, MAGEA4, DIAPH1, ATF3, KMT2D, BACE2, RPL37A, RPS3, ZNF292, RPS6, PFKFB3, HLA-A, BTG1,
NR4A1, DOCK5, PER2, LANCL2, TNFAIP3, LIMCH1, NACA, TTC3, MGAT5, TMEM45B, ABTB2, SEC31A, B2M, CUL4A, NTSR1, SON, FAM107B, ENO1, NFKB1, IRF1, ELF3, RPL37, CYP24A1, EZR, GOLGA4

Decreased expression (100):
TXNRD1, ERO1A, ASPH, CAV1, OSMR, MKI67, PTGS2, HSPA5, PDLIM5, VCL, SEMA3C, SRGAP1, TOP1, USP34, PHLDB2, CCND1, PPFIA1, SCD, TES, LDHA, SLC38A1, SCEL, PATJ, USP53, PUM2,
SLC7A11, DDX17, PAPOLA, AKR1C1, TMSB10, GSK3B, RAB10, SPAG9, PPP6R3, NFE2L2, FRMD4B, CST3, CLTC, ZMYM2, HERC4, STRN3, NABP1, SENP5, KDM3A, DSCAM, LRP1B, ACSL3, MYL12A, NIPBL, BRWD1,
NF1, PKM, IGFBP5, RPS24, DDX5, NSUN6, MCTP1, ARHGAP5, PRRC2C, ABLIM1, ZFC3H1, ARL6IP1, MORF4L2, ZNF217, ACTR2, RBM39, SPTSSA, OXSR1, CSNK1A1, GNAS, PERP, ANKHD1, RASA2, RICTOR, RBPJ,
WDR45B, CAPZA1, CBL, CEACAM6, SIPA1L2, WASF2, RCOR1, FBXO11, LMO7, AEBP2, UBE2D3, RAP1B, NT5C2, ARID4B, TKT, GCLM, CATSPERB, SMC4, INTS6, SCLT1, MGST1, ADAM32, MARF1, ZNF207, TAS2R14
